# CPC020 MCF7 24H-altretamine-10.0

Organism: Homo sapiens
Source: Enrichr library LINCS L1000 Chem Pert
Set type: genes differentially expressed after treatment with a drug or compound
Resource: https://clue.io/

Up-regulated or higher (18):
- NRP2 (neuropilin 2)
- DHX9 (DExH-box helicase 9)
- NRTN (neurturin)
- ISYNA1 (inositol-3-phosphate synthase 1)
- DUT (deoxyuridine triphosphatase)
- MDN1 (midasin AAA ATPase 1)
- NEMP1 (nuclear envelope integral membrane protein 1)
- NPR2 (natriuretic peptide receptor 2)
- TOX (thymocyte selection associated high mobility group box)
- CD27 (CD27 molecule)
- HTR2C (5-hydroxytryptamine receptor 2C)
- XK (X-linked Kx blood group antigen, Kell and VPS13A binding protein)
- TMCO1 (transmembrane and coiled-coil domains 1)
- PGGHG (protein-glucosylgalactosylhydroxylysine glucosidase)
- TLR5 (toll like receptor 5)
- PIN1 (peptidylprolyl cis/trans isomerase, NIMA-interacting 1)
- IPO9 (importin 9)
- PRR14L (proline rich 14 like)

Down-regulated or lower (10):
- AOX1 (aldehyde oxidase 1)
- APOC4 (apolipoprotein C4)
- ASGR2 (asialoglycoprotein receptor 2)
- B4GALT7 (beta-1,4-galactosyltransferase 7)
- BRCA2 (BRCA2 DNA repair associated)
- CACYBP (calcyclin binding protein)
- CDK16 (cyclin dependent kinase 16)
- POU5F1P4 (POU class 5 homeobox 1 pseudogene 4)
- TNFRSF4 (TNF receptor superfamily member 4)
- UTP25 (UTP25 small subunit processome component)
